Silenced gene: KRT10
Species: Homo sapiens
Database: CM4AI KOLF21J CRISPRi Gene Perturbation Atlas, Harmonizome

Up-regulated genes (257):
BEX3, ZNF556, PHOX2A, CTSE, TNR, EIF3H, GPR6, GPR22, KLF1, GOLIM4, TOMM20L, ARHGAP24, IFIT3, GABRR1, IFT81, C1orf162, MEIS1, CLDN1, SLC52A1, SPMIP9, CHTF18, FRMPD1, WNT11, SRGN, FAIM2,
MUSK, HBG2, LMX1B, IFNL3, ITK, FRK, SHB, NLRP9, KLHDC9, TMEM52B, CFAP47, OR7D2, CLEC6A, LVRN, IL6, SENP2, APOL6, IL37, RUFY2, GLIPR1L2, PYHIN1, STAP1, CFP, OPRM1, OTOP1,
TBX10, B3GNT3, MEGF10, DNAAF1, MEFV, MARCHF7, SCN10A, IL31RA, LCT, TRPM8, DUSP22, SEL1L2, CD5, MROH5, C9, PCDHB10, MAST4, MEOX2, THAP8, FAM90A1, GREB1, B3GNT7, SCPPPQ1, PCDH9, PANO1,
OR4D9, TSPYL6, KCNG3, PTGDS, IL1RN, SERF1B, BAMBI, CCER2, KIRREL2, CTF1, TRPV5, BIN2, CLEC16A, MUC1, GNG5B, PPM1B, SLC6A4, SHISA5, PDE6A, FBXL5, DNAJB9, GLDC, NOVA1, EFCAB9, FEM1C,
ADAM18, PDZD9, FAM9B, OXER1, EMP1, OTOP2, PIWIL1, KCNJ10, ZNF480, OLIG2, TNFRSF13B, GLRA3, LY6H, GIPC3, VAMP8, ITGBL1, INKA1, SLC6A3, MS4A15, FAM221B, MOV10L1, TACR3, MTMR9, TACR2, TMEM278,
ATP6V0D2, ABCF1, PCGF1, ALDH16A1, SNU13, RRP9, TBC1D26, SCNN1D, AGK, MIGA1, SPINT4, NGB, UMOD, TLR5, FPR1, ACKR1, BSX, EPHX4, CRYBB3, TPTE, LEO1, USP26, NDUFAF6, LDLRAD1, CD28,
DLL4, MORN5, C8orf74, COPZ2, PDE5A, SNORC, CMAS, RSPH10B, TMIE, IFITM10, PRDM1, IFIT2, SOX14, CH25H, MPL, UPK1B, CD53, GNAT3, SMG6, LAMB4, LGALS9, PPOX, TEX11, ANKRD63, TTC7B,
ZBTB16, TNS2, ITGA10, HDAC5, RPL39L, IGFL3, CDK5R2, NYAP2, F7, HEPN1, HDLBP, CXCR6, CCDC187, PRR11, SPATA2L, PADI1, TAS2R13, RERG, TMPRSS5, SMKR1, SDR9C7, CHMP3, NWD2, USP17L7, ACACA,
TSHZ1, HPR, PRG2, PLA2G2C, NAIP, IDUA, SLC5A7, ZNF831, GSC, NOVA2, BTG4, MRGPRF, CIB4, SPOUT1, MYH13, RELN, CCR8, FAM220A, GIMAP2, RBP4, GPAT2, ABHD1, RBM14, ASIC4, CPHXL2,
ASH1L, ADCY4, CDCA7, PCDHA8, OR51B5, CD300A, AFTPH, SLC26A1, MAB21L2, ART1, HTRA4, COLEC10, CLRN1, HTR3E, LRRC25, MIMS2, MKRN3, CHRNA10, CAPN9, PLCG2, ADAD2, ANKRD45, PRSS38, ACSL5, CRB1,
PRRT4, CYP11A1, IRAG2, ABHD8, LPIN1, DPP6, SLC26A7
